Organism: Homo sapiens
Source: Harmonizome dataset CM4AI KOLF21J CRISPRi Gene Perturbation Atlas
Set type: gene perturbation
Association: gene-gene perturbation associations by differential expression of gene A following perturbation of gene B
Measurement: gene expression by RNA-seq

Increased expression (228):
RSAD2, CD27, PAG1, B3GNT4, F2, NTSR1, PNPLA1, GJD2, TBPL2, TPTE, TBXA2R, OVOL3, TACSTD2, ZBTB11, UMOD, CYP3A43, PCDHB11, CCNA1, TMEM184A, TEX53, AJM1, MARCHF10, MYBPC3, PITX2, SPINT4,
ASCL3, FAM221B, RFPL2, REN, NANOS3, SHCBP1L, TEX13B, HBA1, MAGEA2, THEM5, FNDC7, POSTN, FGF5, SPAG6, RASSF6, AVP, SPDEF, BTBD19, SPINK14, WNT8A, SOWAHB, KYNU, SMCO3, CELA1, TDRD9,
NOTUM, CTRB2, ATOH7, CYP4B1, PLIN1, OR52H1, MDFIC2, PLG, GBP3, DNAAF1, FMO3, PKD2L1, TMPRSS4, OR52K2, MYEOV, SLC7A13, CCN3, ANKRD40CL, RPSA2, H3-7, FYB2, GLYATL1B, CFAP299, ALKAL1, DYNLT4,
CABCOCO1, MAGIX, HTR3E, SCN10A, TRIM67, CFAP99, SPMIP11, ARL5C, GGT6, DNMT3L, GJA5, ANXA13, ULBP3, ULBP1, ABCA9, ZG16B, SOAT2, ABCB11, PGA5, PIWIL1, SLAMF6, LOC107986837, MYBPHL, SEMG1, CDHR5,
GOLGA6C, TDRD10, CLEC4D, MAMLD1, MUCL1, CCL17, VWA3B, PCP2, CYSLTR1, TCEA3, OXGR1, POF1B, ARR3, HHATL, DPRX, CLRN1, CXCR6, HRCT1, SIAH3, HLA-DQA2, RAPGEF6, SERPINB8, PLA2G2A, CLEC18B, LIF,
SRD5A2, GOLGA8R, PHACTR3, C1orf105, OR13G1, OCM, EPHA3, AMH, PIP, FCRLB, SPHKAP, IDI2, MOBP, CERKL, CCL23, TBC1D28, IFNK, CCDC154, FBXO39, MT1A, GBA3, GH2, LMF2, TCF21, PRSS53,
PIK3C2G, TMEM86B, LPAR5, TBC1D26, CARD9, TAS2R46, LRRC46, C17orf107, ASCL2, NLRP3, GALNT5, IL17C, IL17B, CCL25, PLGLB2, NKPD1, ST8SIA3, BATF3, USO1, DNMT3B, PSME3IP1, WASHC4, FBXO25, RPE, NACC1,
IL17RB, APP, EFHD2, CDC73, ZNF630, LITAF, PGLS, ABI1, TRIB1, IGF1R, SAP30L, PROP1, AXDND1, OR2B6, PACS2, ADTRP, CHST4, EFCAB7, CAMKK1, SMIM10L2B, UBE2N, FAT3, ALMS1, MRPS15, UTF1,
EXD2, DEMA1, PRR7, ZNF576, MOK, FYRD1, PYY, MIER3, FMNL2, SGK2, PLRG1, FAM32A, CHLSN, IRAK3, ZBED4, WARS2, BRME1, PPP2R3B, WDR5, SRGAP1, CDK10, EFL1, EEF1AKMT1, MYRIP, THBS2,
MVB12B, SNTB2, HSD11B2

Decreased expression (98):
- USF1 (upstream transcription factor 1)
- RPL7A (ribosomal protein L7a)
- MED21 (mediator complex subunit 21)
- ARF4 (ARF GTPase 4)
- DYNLT2 (dynein light chain Tctex-type 2)
- EIF3D (eukaryotic translation initiation factor 3 subunit D)
- CEBPZ (CCAAT enhancer binding protein zeta)
- LOC390937
- SYPL2 (synaptophysin like 2)
- NIM1K (NIM1 serine/threonine protein kinase)
- ERAS (ES cell expressed Ras)
- ABCG8 (ATP binding cassette subfamily G member 8)
- LIPH (lipase H)
- SLC46A2 (solute carrier family 46 member 2)
- SPAM1 (sperm adhesion molecule 1)
- MTTP (microsomal triglyceride transfer protein)
- PRSS51 (serine protease 51)
- GDNF (glial cell derived neurotrophic factor)
- SLITRK3 (SLIT and NTRK like family member 3)
- MST1 (macrophage stimulating 1)
- NCCRP1 (NCCRP1, F-box associated domain containing)
- MYL7 (myosin light chain 7)
- CAMK2A (calcium/calmodulin dependent protein kinase II alpha)
- CD48 (CD48 molecule)
- SYTL3 (synaptotagmin like 3)
- KLRF1 (killer cell lectin like receptor F1)
- KLK14 (kallikrein related peptidase 14)
- EMILIN1 (elastin microfibril interfacer 1)
- COL17A1 (collagen type XVII alpha 1 chain)
- IL1A (interleukin 1 alpha)
- LOC122539214 (Zinc finger protein LOC122539214)
- MC1R (melanocortin 1 receptor)
- PCDHGA7 (protocadherin gamma subfamily A, 7)
- H4C12 (H4 clustered histone 12)
- GSDMA (gasdermin A)
- CPXM1 (carboxypeptidase X, M14 family member 1)
- RPL27 (ribosomal protein L27)
- EME2 (essential meiotic structure-specific endonuclease subunit 2)
- MMP14 (matrix metallopeptidase 14)
- CYP4X1 (cytochrome P450 family 4 subfamily X member 1)
- GOT1 (glutamic-oxaloacetic transaminase 1)
- ZNF680 (zinc finger protein 680)
- ULK3 (unc-51 like kinase 3)
- RASSF7 (Ras association domain family member 7)
- PPT1 (palmitoyl-protein thioesterase 1)
- NIT1 (nitrilase 1)
- ZNF774 (zinc finger protein 774)
- GPR34 (G protein-coupled receptor 34)
- HHAT (hedgehog acyltransferase)
- GATC (glutamyl-tRNA amidotransferase subunit C)
- OXCT2 (3-oxoacid CoA-transferase 2)
- PDE1A (phosphodiesterase 1A)
- ADPRHL1 (ADP-ribosylhydrolase like 1)
- PTGES3 (prostaglandin E synthase 3)
- OSBPL7 (oxysterol binding protein like 7)
- QPRT (quinolinate phosphoribosyltransferase)
- PYCARD (PYD and CARD domain containing)
- MTMR10 (myotubularin related protein 10)
- VSIG10 (V-set and immunoglobulin domain containing 10)
- MRPL47 (mitochondrial ribosomal protein L47)
- RAD54B (RAD54 homolog B)
- CACNA1H (calcium voltage-gated channel subunit alpha1 H)
- ZSCAN30 (zinc finger and SCAN domain containing 30)
- CADM2 (cell adhesion molecule 2)
- RALB (RAS like proto-oncogene B)
- EGLN1 (egl-9 family hypoxia inducible factor 1)
- DCAF11 (DDB1 and CUL4 associated factor 11)
- TMEM65 (transmembrane protein 65)
- FAM124A (family with sequence similarity 124 member A)
- ANAPC10 (anaphase promoting complex subunit 10)
- KCNK13 (potassium two pore domain channel subfamily K member 13)
- NBPF8 (NBPF member 8)
- CSF2RA (colony stimulating factor 2 receptor subunit alpha)
- DNAJC30 (DnaJ heat shock protein family (Hsp40) member C30)
- CDC42BPG (CDC42 binding protein kinase gamma)
- SKP1 (S-phase kinase associated protein 1)
- RSRP1 (arginine and serine rich protein 1)
- MOB1B (MOB kinase activator 1B)
- MCCC1 (methylcrotonyl-CoA carboxylase subunit 1)
- BGLAP (bone gamma-carboxyglutamate protein)
- L1CAM (L1 cell adhesion molecule)
- TFF3 (trefoil factor 3)
- SHISA4 (shisa family member 4)
- ALDH1A3 (aldehyde dehydrogenase 1 family member A3)
- ZNF583 (zinc finger protein 583)
- RPL13A (ribosomal protein L13a)
- EMB (embigin)
- SLC35H1 (solute carrier family 35 member H1)
- EXOSC5 (exosome component 5)
- CCM2 (CCM2 scaffold protein)
- SOCS5 (suppressor of cytokine signaling 5)
- SYT9 (synaptotagmin 9)
- PROS1 (protein S)
- RPS27 (ribosomal protein S27)
- PHF23 (PHD finger protein 23)
- TMEM144 (transmembrane protein 144)
- ZNF391 (zinc finger protein 391)
- RNMT (RNA guanine-7 methyltransferase)

Gene list: PIH1D1
PIH1 domain containing 1.  (NCBI Entrez Gene Database, 55011)
